Organism: Homo sapiens
Source: Harmonizome dataset Tahoe Therapeutics Tahoe 100M Perturbation Atlas
Set type: drug perturbation
Association: gene-drug perturbation associations by differential expression of gene following drug perturbation
Measurement: gene expression by RNA-seq

Increased expression (100):
MT2A, TXNIP, EXT1, AKAP12, FNDC3B, ASPH, TPM3, ITGA2, PHLDA1, NPM1, MCL1, TMEM156, MAP4K4, B2M, PPP1R15A, MAP1B, SMAD3, DUSP6, NAMPT, HMGA1, SIK3, ENO2, TBC1D8, ATP2B1, PCBP2,
HIVEP2, SOX9, EREG, CRIM1, PLOD2, EFNA5, ANGPTL4, POTEF, RPS18, ZSWIM6, PITPNC1, LMNA, FTH1, PKM, ATP2B4, NFKBIA, CD44, NDRG1, PPFIBP1, SVIL, FOSB, TOP1, CTNNB1, NTN4, DOCK5,
CAMK1D, EZR, LOC102724023, LOXL2, AFDN, VIM, EMP1, HIPK2, STAT1, GPATCH2L, MAPKAPK2, SEPTIN9, SLC2A1, MYH9, PLAUR, PTK2, ANXA5, BIRC3, AKAP13, FOS, FLNA, TGM2, ZFP36L1, CTNNA1, CRY1,
CALR, SON, RPL3, ADAR, RFFL, ABL2, FOSL1, TNIP1, EEF2, WWTR1, EIF5, SLTM, RND3, GALNT2, ASAP1, SEMA4A, ZFAND3, MAP3K5, EIF2AK2, NFE2L1, MYADM, SPSB1, PLEC, APLP2, YBX3

Decreased expression (100):
PTGS2, HSPA5, NRG1, FN1, HSP90AA1, CENPF, CYP1B1, CANX, PTMA, SYT1, ITGA1, HSP90B1, LIMCH1, GBE1, TAS2R14, ARL6IP1, SLC5A3, TPT1, PALLD, HMGA2, H1-0, CD109, ATP1B1, LRMDA, KDM3A,
SERPINE2, HSPD1, TMEM165, SCD, HLA-B, ASH1L, CPEB4, ANKHD1, SLC38A2, TMEM263, LCORL, SLC25A37, AHR, TMSB4X, AHNAK, TOP2A, TM4SF1, ASPM, PRH1, MBD5, AEBP2, WSB1, MAML2, RPL35A, PLEKHA5,
BZW1, APOLD1, MRPS6, FNIP1, SKAP2, VCL, NPEPPS, CTSD, P4HB, ZNF217, GPC6, ZCCHC7, RPLP1, RAI14, ZMYND8, ZNF292, TBC1D22A, RPL26, RPL37A, TRIO, FTL, RPL38, ERO1B, EPS8, PCNX4,
PCDH7, MTDH, ZBTB20, ARF1, TTC3, LRRC23, PDIA3, MKI67, AFF4, XPO1, KPNB1, OSBPL3, RPS27A, AGR2, RPS24, HMGB3, RSF1, IRF2BP2, N4BP2L2, POLR2A, ST13, SOX5, TNS3, BAZ2B, SOX4

Gene set: NG25_SW 900
NG25 perturbation in SW 900 cell line (Tahoe Therapeutics)
